Gene list: Risperidone-22 mg/kg in CMC-Rat-Heart-5d
Species: Rattus norvegicus
Database: Enrichr library DrugMatrix
Set type: genes differentially expressed in rat or human cells and tissues after a compound
Resource: https://ntp.niehs.nih.gov/drugmatrix/

Up-regulated or higher (294):
Zc3h15-ps3 Hmgn3 Psme1 Kars1 Samm50 Cpt1b Qki Stau2 Txlnb Usp2 Cisd1 Trip10 Ldb3 Hbs1l Copz1 Jam2 Smpd1 Rere Atp1b1 Ltap1 Dennd2b Fam162a Afg3l2 Sparc Mrpl27
Aldh6a1 RT1-DMb Mlycd Plec Hypk Cdip1 Tfb2m Dpyd Ehd4 Eif5b-ps1 Hspb7 Ugp2 Slc25a3 Idh3g Fam76a Mfn1 Igfbp6 Ap2m1 Retsat Timm10 Cpt2 Cd63 Adamtsl4 Fhl1 Rbis
Ccnd2 Atp5f1a Ipo13 Prdx2 Ptpn3 Gnpat Sorbs1 Coa5 Dsp Sptbn1 Scp2 Uqcrh Ehd1 LOC690109 Ip6k1 Coq7 Mlip Cops4 Mgat4b Psmc1 Cav1 Ndrg4 Akap17a Gpihbp1 Slc12a7
RGD1561181 Vwf Ptp4a3 Ciapin1 Irf7 Bckdk Uqcrc2 Bag1 Chchd3 Nme2 Suclg1 Anp32e Hectd1 Sypl1 Cs Atp5mf Inha Rps8 Smad5 Spop Ccdc141 Ilk Atp5f1c Stard7 Psmd2
Lrpprc Ppfibp1 Galnt2 Ndufs6 Ndufv2 Ran Sesn1 Alkbh3 Rps17 Cox5a Bhlhe41 Bckdhb Actr10 Card19 Hibadh Cdv3l1 Poglut3 Bri3 Ptcd3 Glrx3 Fyco1 Rpl32 Amfr Pik3ip1 Arhgap21
Mybpc3 Cox17 Sdhd Cops2 Phldb1 Acat1 Mdh2 Plaat3 Larp4b Lamp1 Ndufb5 Hspb6 RGD1565889 Mrps35 Pitrm1 Fam120a Vdac2 Mif Ctnnal1 Pcca Etfb Ldhb Wdr13 Cxcl11 Paics
Cipc Napa Plin3 Araf Sdhb Eef1b2 Clic5 Coq9 Trak2 Cidea Cul3 Optn Nisch Atp5po Echs1 LOC100125365 Son Rbm18 Coq10a Xpo7 Ppp1cb Ngdn Mmp14 Chmp5 Tcea3
Tm9sf2 Sdcbp Adprhl1 Me3 Acads Coq3 Tmem14c Jade1 Hadhb Luc7l2 Cox7b Sod1 Eif4e Bzw2 Rab11fip5 Pitpnb Fabp4 Ybx1 Mylk3 Irf2bpl Tle5 Gpcpd1 Kcnt1 Acadm Fmc1
Tmem82 Chpt1 Pts Cox6a2 Phospho1 Bag3 Plcg1 Rpl29 Ndufa3 Atg12 Nr1d2 Slc25a30 Pgp Tmem65 Mmp15 Mrps15 Tfam Fbxw5 Msl2 Gbe1 Dgat2 Hnrnpk Mcrip2 Cd74 Utp3
Akt1 Apoo Tpm1 Mtarc2 Cox10 Emc10 C1qbp Polr2f Tmem134 Furin Ndufb7 Plpp7 Obscn Zfp330 Herpud1 Mcee Usf2 Rangrf Luzp1 Pde4dip Fh Nploc4 Ldha Asb8 Mrpl43
Tmcc2 Grn Dhrs11 Lsm5 Pccb Bud31 Dhrs7c Crat Ndufaf8 Acy1 Vegfb Arl6ip5 Eif3h Csde1 Atp5mc1 Ndufb10 Tpt1 Trappc2 Ppif Ptpn11 Pmpca Ndufs2 Sgcb Psma2 Nit2
Snx33 Cdk11bl1 Cept1 Glul Pacc1 Ankrd10 Zfp36l2 Rps3a Klc1 Cryab Nudt3 Trim35 Fyttd1 Dock9 Trak1 Atp5pb Edf1 Derl1 Dcxr

Down-regulated or lower (305):
Abra, Acaa2, Acadvl, Acsl1, Acsl3, Acta1, Acta2, Actn2, Adamts1, Adora3, Auh, Ak3, Akr1a1, Akr1b1, Alas1, Alas2, Anxa1, Anxa5, Aoc3, Arf4, Arf5, Atad1, Atf3, Atp5f1d, Atp5mc2,
Atp5mc3, Baiap2, Banf1, Bmal1, Bmpr1a, Bpgm, Bsg, Btf3, Btg2, C18h18orf32, C1h19orf12, Canx, Capn15, Casq1, Casq2, Cavin1, Cavin2, Cavin3, Ccdc47, Ccl6, Ccn2, Ccng1, Cd36, Cd48, Cdc42,
Cdipt, Cdkn1a, Cebpd, Cenatac, Clu, Col4a1, Col4a5, Col5a1, Col5a3, Col6a3, Copb2, Coprs, Cops6, Cpd, Cse1l, Csrp1, Csrp3, Dapk1, Ddc, Ddit4l, Ddx1, Dennd5a, Depp1, Dhdds, Dkk3,
Dlat, Dnlz, Dot1l, Dus1l, Dusp2, Dusp7, Dynll1, Ehd2, Eif5, Eln, Enc1, Etf1, Etnk1, Fem1b, Fhl2, Fos, Fth1, G0s2, Gclm, Gda, Gdi2, Gfm1, Ghdc, Gja1, Glod5,
Gnb1, Gpx3, Gsta2, Gypc, Hacd1, Hadh, Hand1, Hcfc1r1, Hhatl, Hipk1, Hmga2, Hopx, Hprt1, Hrc, Hrg, Hspa5, Hspb8, Htra3, Ibsp, Id3, Idh3a, Igfbp5, Immt, Inhbe, Ino80c,
Iqsec2, Isyna1, Itga7, Itgb1bp2, Itm2c, Jun, Kank1, Kcna2, Lage3, Lamp2, Laptm4b, Ldhal1, Ldhd, Lgals3bp, Lmcd1, LOC120101643, LOC682217, Ltbp4, Lynx1, Macrod1, Maged2, Map4k3, Mbd3, Med10, Mfap5,
Mfge8, Mgat3, Mgp, Mmp2, Mpc1, Mrfap1, Mrpl16, Mrpl17, Mrpl21, Mrpl9, Mrps12, Mrps16, Mrps33, Mrps5, Mtch2, Mtus1, Myadm, Myl3, Ncln, Ndufa5, Ndufb11, Ndufb8, Ndufs7, Nexn, Nlgn2,
Nnt, Nop53, Nptxr, Nrbp2, Nrep, Nudt4, Ola1, Oxa1l, Pabir1, Pacsin2, Papola, Papolb, Pdia3, Pdk4, Pdlim1, Pdlim3, Pef1, Penk, Perp, Pgk1, Pklr, Pkp2, Pla2g5, Plat, Plekhf1,
Pmvk, Pnrc1, Pnrc2, Pole4, Polr2i, Popdc2, Ppp1r3c, Ppp4r1, Prpsap2, Psma1, Psma4, Psmb7, Psmc2, Psmc4, Psmd11, Psmd3, Psmd4, Psme2, Puf60, Rab11b, Rab29, Rab3a, Rab4b, Rhoc, Rpl10,
Rpl12, Rpl6, Rps11, Rps15, Rps19, Rps6, Rrad, Rsl1d1, RT1-Da, Rtl8a, Rtn2, S100a16, S100a4, Sar1b, Sars1, Scn4a, Scn7a, Sec11a, Selenof, Selenop, Serbp1, Sert1, Sike1, Slc25a4, Slc38a2,
Sln, Smad4, Smim3, Snrnp27, Snw1, Sod2, Sorbs2, Sparcl1, Spink8, Srsf11, Srsf5, Stx17, Dst, Swi5, Tacr1, Tagln, Tagln2, Taldo1, Tarbp2, Tgm2, Tgoln2, Timp4, Tmed10, Tmem126a, Tmem256,
Tmem38a, Tmem50b, Tnfrsf12a, Tnni3, Tns1, Tpm2, Tpm4, Tppp3, Tprg1l, Tsc22d1, Tspan12, Tspan3, Ttc1, Tuba1b, Tubb4b, Txn1, Txnip, Uba2, Ube2b, Ubl4a, Uqcc2, Vdac3, Vps29, Vps51, Wls,
Xirp1, Ywhah, Zeb1, Zfp36l1, Znrf1
